Organism: Homo sapiens
Source: Enrichr library LINCS L1000 Chem Pert
Set type: genes differentially expressed after treatment with a drug or compound
Resource: https://clue.io/

Up-regulated or higher (29):
- OXA1L (OXA1L mitochondrial inner membrane insertase)
- CD4 (CD4 molecule)
- ARL4A (ARF like GTPase 4A)
- MAPKBP1 (mitogen-activated protein kinase binding protein 1)
- NR1H2 (nuclear receptor subfamily 1 group H member 2)
- DDB2 (damage specific DNA binding protein 2)
- CYP2A7 (cytochrome P450 family 2 subfamily A member 7)
- APOE (apolipoprotein E)
- DENR (density regulated re-initiation and release factor)
- TUBB6 (tubulin beta 6 class V)
- HBB (hemoglobin subunit beta)
- C6orf62 (chromosome 6 open reading frame 62)
- CYP51A1 (cytochrome P450 family 51 subfamily A member 1)
- GNL3L (G protein nucleolar 3 like)
- HADHA (hydroxyacyl-CoA dehydrogenase trifunctional multienzyme complex subunit alpha)
- ATP7A (ATPase copper transporting alpha)
- STXBP1 (syntaxin binding protein 1)
- ARHGAP33 (Rho GTPase activating protein 33)
- COLQ (collagen like tail subunit of asymmetric acetylcholinesterase)
- DKK3 (dickkopf Wnt signaling pathway inhibitor 3)
- COPZ2 (coat protein complex I subunit zeta 2)
- DNAH3 (dynein axonemal heavy chain 3)
- DAP (death associated protein)
- ASGR1 (asialoglycoprotein receptor 1)
- ELK1 (ETS transcription factor ELK1)
- PTK2B (protein tyrosine kinase 2 beta)
- EXT2 (exostosin glycosyltransferase 2)
- CCR3 (C-C motif chemokine receptor 3)
- EPB41L1 (erythrocyte membrane protein band 4.1 like 1)

Down-regulated or lower (37):
AKT1 ANGPT2 AOX1 APEH APMAP ASPN ASRGL1 ASS1 CDC14B CEP76 DPF2 ERC2 HLA-DRA LPAL2 NRG1 PLP1 PLS3 PLSCR2 PLXDC1 PLXNA1 PODXL POP5 RFX1 RPL18 SLC22A1
SLC29A1 SLC30A10 SLC38A6 SLC38A7 SPN SQLE SRGN SRPK3 SSTR3 TCF20 TMEM230 UCP3

Set: CPC009 A375 6H-BRD-K38625260-10.0
